Organism: Homo sapiens
Source: Harmonizome dataset LINCS L1000 CMAP Chemical Perturbation Consensus Signatures
Set type: small molecule perturbation
Association: gene-small molecule associations by differential expression of gene following small molecule perturbation
Measurement: gene expression by L1000 assay

Increased expression (26):
DNTTIP2, DPH5, ST8SIA5, CBLN1, LUZP2, WDR7, SCLY, RIT2, ARHGEF26, RUVBL1, ATP2C2, CFP, FAF1, ASTN1, SEL1L3, OLIG2, KCND3, POU4F2, RAB11FIP2, TIMM22, TTC9, FAM131B, GCLM, MEFV, PPM1E,
ACVR2B-AS1

Decreased expression (16):
SLC27A3 COL4A6 HAPLN2 IKZF1 NPR1 GNAI1 COL4A5 PLCXD1 NR2F6 DSTYK EML1 TMX2 RASA4 ESRRA SPR ZNF117

Gene set: BRD-K80879725
